# CPC014 MCF7 6H-ei-293-10.0

Organism: Homo sapiens
Source: Enrichr library LINCS L1000 Chem Pert
Set type: genes differentially expressed after treatment with a drug or compound
Resource: https://clue.io/

Up-regulated or higher (61):
- AAGAB (alpha and gamma adaptin binding protein)
- ABCE1 (ATP binding cassette subfamily E member 1)
- ACAA2 (acetyl-CoA acyltransferase 2)
- ACSBG1 (acyl-CoA synthetase bubblegum family member 1)
- ADAM17 (ADAM metallopeptidase domain 17)
- AGER (advanced glycosylation end-product specific receptor)
- AGRN (agrin)
- ALDH6A1 (aldehyde dehydrogenase 6 family member A1)
- APOBEC3A (apolipoprotein B mRNA editing enzyme catalytic subunit 3A)
- APOBEC3B (apolipoprotein B mRNA editing enzyme catalytic subunit 3B)
- ASB4 (ankyrin repeat and SOCS box containing 4)
- ATP6V0E1 (ATPase H+ transporting V0 subunit e1)
- BBIP1 (BBSome interacting protein 1)
- BCL6 (BCL6 transcription repressor)
- BRD4 (bromodomain containing 4)
- CCND2 (cyclin D2)
- CD36 (CD36 molecule (CD36 blood group))
- CD55 (CD55 molecule (Cromer blood group))
- CIZ1 (CDKN1A interacting zinc finger protein 1)
- CLOCK (clock circadian regulator)
- COCH (cochlin)
- COPZ1 (coat protein complex I subunit zeta 1)
- CPNE6 (copine 6)
- CYP1A2 (cytochrome P450 family 1 subfamily A member 2)
- DICER1 (dicer 1, ribonuclease III)
- DKFZP434A062 (uncharacterized LOC26102)
- DPT (dermatopontin)
- DTX2 (deltex E3 ubiquitin ligase 2)
- ECPAS (Ecm29 proteasome adaptor and scaffold)
- EID1 (EP300 interacting inhibitor of differentiation 1)
- ELF4 (E74 like ETS transcription factor 4)
- GNAO1 (G protein subunit alpha o1)
- HAX1 (HCLS1 associated protein X-1)
- HBB (hemoglobin subunit beta)
- HUS1 (HUS1 checkpoint clamp component)
- IER3IP1 (immediate early response 3 interacting protein 1)
- IFNW1 (interferon omega 1)
- IFT20 (intraflagellar transport 20)
- IGF2R (insulin like growth factor 2 receptor)
- IGFALS (insulin like growth factor binding protein acid labile subunit)
- ITGA2 (integrin subunit alpha 2)
- KARS1 (lysyl-tRNA synthetase 1)
- KDM4A (lysine demethylase 4A)
- LHFPL6 (LHFPL tetraspan subfamily member 6)
- LOC220594
- LOX (lysyl oxidase)
- MAPRE3 (microtubule associated protein RP/EB family member 3)
- MIIP (migration and invasion inhibitory protein)
- MTMR1 (myotubularin related protein 1)
- NEU2 (neuraminidase 2)
- NR3C1 (nuclear receptor subfamily 3 group C member 1)
- NR3C2 (nuclear receptor subfamily 3 group C member 2)
- PHC1 (polyhomeotic homolog 1)
- PPP2R5D (protein phosphatase 2 regulatory subunit B'delta)
- TGFB2 (transforming growth factor beta 2)
- TGM2 (transglutaminase 2)
- TMEM80 (transmembrane protein 80)
- TSSK2 (testis specific serine kinase 2)
- WWC2 (WW and C2 domain containing 2)
- ZFAND5 (zinc finger AN1-type containing 5)
- ZNF512B (zinc finger protein 512B)

Down-regulated or lower (129):
ABCA5, ABCA6, ABCD2, ABCF1, ABCG1, ACADL, ACAT1, ADAM11, ADCY10, ADH5, AGK, AGRP, AHNAK, AKAP13, ALDOC, ANKRD36BP2, ANXA11, ANXA5, AOX1, AP3S2, APOO, AQP1, AQP4, ARG2, ARHGAP25,
ARID5B, ARIH2, ASMT, ATG9A, ATP2A3, ATP2C1, ATXN7L1, BAD, BSPRY, BTG3, C3, CALCA, CALM1, CASP3, CCHCR1, CCND3, CCNL1, CCNT2, CD180, CD3G, CD4, CD6, CHTOP, CKB, CNIH1,
COPS7A, CREB3L1, CREBBP, CTSD, CYLD, CYP27B1, CYP7B1, DAXX, DDB2, DEPDC5, DMAC2L, DNAH6, DNAJA3, DNALI1, EDNRB, EED, EGFR, ELF5, ENTREP3, EXTL3, FCER1G, FFAR3, FKBP4, FKBPL, FLNB,
FOXC2, FOXH1, FTCD, FUBP3, GJB1, GNPDA1, GOSR1, GRB10, GRIK1, HEG1, HIF1AN, HOXD10, HROB, HTATSF1, IARS2, ICAM3, IGHM, IPO13, JADE2, JPT2, KIF14, KLF9, KLHL21, MAP2K5, METRN,
MNAT1, NNT, NOP16, NOSIP, NOTCH1, NUSAP1, OPLAH, OXA1L, PFKL, PHGDH, PLAAT1, RHOV, RPN1, RXYLT1, SFN, SKIC2, SLC25A14, SMNDC1, SORBS3, SPAG7, STAT3, STAT5B, TAOK2, TASOR2, TMCO1,
TMEM109, TMEM97, YJU2, ZNF586
